# CRCGN016_MCF10A.TP53.M_24H:E24

Organism: Homo sapiens
Source: Harmonizome dataset Carcinogenome Chemical Perturbation Carcinogenicity Signatures
Set type: small molecule perturbation
Association: gene-small molecule perturbation associations by differential expression of gene following small molecule perturbation
Measurement: gene expression by L1000 assay

o,o-dimethyl s-[(4-oxo-1,2,3-benzotriazin-3(4h)-yl)methyl] dithiophosphate 11.32 um perturbation at 24 h in MCF10A.TP53.M (Carcinogenome)

Increased expression (10):
CNRIP1, CORO1A, ZNF586, RRS1, MAP7, ZNF587B, COQ8A, PRKX, NUP133, TBC1D31

Decreased expression (15):
- KRT14 (keratin 14)
- STX1A (syntaxin 1A)
- TNIP1 (TNFAIP3 interacting protein 1)
- RNF167 (ring finger protein 167)
- HSPA1A (heat shock protein family A (Hsp70) member 1A)
- DCK (deoxycytidine kinase)
- IPO13 (importin 13)
- REXO2 (RNA exonuclease 2)
- HOXA5 (homeobox A5)
- CAB39 (calcium binding protein 39)
- NEIL3 (nei like DNA glycosylase 3)
- IFRD2 (interferon related developmental regulator 2)
- RAB3A (RAB3A, member RAS oncogene family)
- TPRA1 (transmembrane protein adipocyte associated 1)
- TMEM115 (transmembrane protein 115)
